Organism: Homo sapiens
Source: Enrichr library LINCS L1000 Chem Pert
Set type: genes differentially expressed after treatment with a drug or compound
Resource: https://clue.io/

Up-regulated or higher (92):
- TSC22D3 (TSC22 domain family member 3)
- RAMP1 (receptor activity modifying protein 1)
- GCC2 (GRIP and coiled-coil domain containing 2)
- NEU1 (neuraminidase 1)
- ROBO1 (roundabout guidance receptor 1)
- MAN2B1 (mannosidase alpha class 2B member 1)
- CPD (carboxypeptidase D)
- ANKRD10 (ankyrin repeat domain 10)
- TRA2A (transformer 2 alpha homolog)
- BCL11A (BCL11 transcription factor A)
- AZGP1 (alpha-2-glycoprotein 1, zinc-binding)
- GPNMB (glycoprotein nmb)
- KLF9 (KLF transcription factor 9)
- SLC2A3 (solute carrier family 2 member 3)
- MT1X (metallothionein 1X)
- NPDC1 (neural proliferation, differentiation and control 1)
- NUPR1 (nuclear protein 1, transcriptional regulator)
- CHI3L1 (chitinase 3 like 1)
- MT1G (metallothionein 1G)
- SCGB2A1 (secretoglobin family 2A member 1)
- ABHD4 (abhydrolase domain containing 4, N-acyl phospholipase B)
- WDTC1 (WD and tetratricopeptide repeats 1)
- FOXO4 (forkhead box O4)
- MXI1 (MAX interactor 1, dimerization protein)
- BTG1 (BTG anti-proliferation factor 1)
- MXRA7 (matrix remodeling associated 7)
- H2AC6 (H2A clustered histone 6)
- H2AC25 (H2A clustered histone 25)
- RETREG3 (reticulophagy regulator family member 3)
- WIPI1 (WD repeat domain, phosphoinositide interacting 1)
- GAB2 (GRB2 associated binding protein 2)
- TLE1 (TLE family member 1, transcriptional corepressor)
- PLIN2 (perilipin 2)
- DNAJB2 (DnaJ heat shock protein family (Hsp40) member B2)
- CFB (complement factor B)
- SOX4 (SRY-box transcription factor 4)
- BCAM (basal cell adhesion molecule (Lutheran blood group))
- SELENOP (selenoprotein P)
- RRAGD (Ras related GTP binding D)
- EVI2A (ecotropic viral integration site 2A)
- HOOK2 (hook microtubule tethering protein 2)
- MT1HL1 (metallothionein 1H like 1)
- MUC16 (mucin 16, cell surface associated)
- IRS2 (insulin receptor substrate 2)
- IGF2BP3 (insulin like growth factor 2 mRNA binding protein 3)
- ERBB3 (erb-b2 receptor tyrosine kinase 3)
- TPP1 (tripeptidyl peptidase 1)
- RTN2 (reticulon 2)
- STXBP2 (syntaxin binding protein 2)
- MAGEA3 (MAGE family member A3)
- GPM6B (glycoprotein M6B)
- CD55 (CD55 molecule (Cromer blood group))
- NDRG1 (N-myc downstream regulated 1)
- CCDC28A (coiled-coil domain containing 28A)
- WIPI2 (WD repeat domain, phosphoinositide interacting 2)
- MAFF (MAF bZIP transcription factor F)
- ANKRD36B (ankyrin repeat domain 36B)
- NBR1 (NBR1 autophagy cargo receptor)
- MYO6 (myosin VI)
- CTSB (cathepsin B)
- GOLGA8A (golgin A8 family member A)
- PIK3IP1 (phosphoinositide-3-kinase interacting protein 1)
- LOC100272216
- RB1CC1 (RB1 inducible coiled-coil 1)
- PPP1R16B (protein phosphatase 1 regulatory subunit 16B)
- MAGEA6 (MAGE family member A6)
- MT1F (metallothionein 1F)
- EFNA1 (ephrin A1)
- BCL6 (BCL6 transcription repressor)
- SYNE3 (spectrin repeat containing nuclear envelope family member 3)
- CDK19 (cyclin dependent kinase 19)
- DEPP1 (DEPP autophagy regulator 1)
- HBP1 (HMG-box transcription factor 1)
- RALGDS (ral guanine nucleotide dissociation stimulator)
- KLHL24 (kelch like family member 24)
- MT1E (metallothionein 1E)
- RGL1 (ral guanine nucleotide dissociation stimulator like 1)
- BACE2 (beta-secretase 2)
- IFRD2 (interferon related developmental regulator 2)
- PRAME (PRAME nuclear receptor transcriptional regulator)
- SLC6A15 (solute carrier family 6 member 15)
- STX1A (syntaxin 1A)
- SERPINF1 (serpin family F member 1)
- KDM3A (lysine demethylase 3A)
- NEAT1 (nuclear paraspeckle assembly transcript 1)
- CLEC2B (C-type lectin domain family 2 member B)
- MT1H (metallothionein 1H)
- YPEL5 (yippee like 5)
- DHRS3 (dehydrogenase/reductase 3)
- TXNIP (thioredoxin interacting protein)
- GBP2 (guanylate binding protein 2)
- MT1M (metallothionein 1M)

Down-regulated or lower (95):
PCNA, KAZN, MAL, STAT1, AKR1B1, RFC3, KRT14, FLRT3, SERPINB5, SRM, SPRR3, FSCN1, ME1, SELL, CLTB, ANXA3, DLC1, IGKV1-5, CSTA, SNRPD1, SFN, ADCY7, YWHAH, ARPP19, S100A8,
NPEPL1, OLFM4, NME4, LGR5, AKR1C1, RBM3, KLF4, KRT13, G3BP1, MYBL1, AKR1C3, SMCO4, KRT6B, DNAJC9, PDIA5, ZWINT, MRPL12, BASP1, FABP5, RANBP1, CLDN18, HNRNPAB, PGAM1, PNP, S100A9,
TUBB, SPRR1A, ANXA10, SEPHS1, AKR1B10, FGL2, CAV2, ALDH3A1, PPP1R3C, CDK2AP1, PCLAF, CSE1L, C1QBP, NRIP1, DLD, GASK1B, PGD, HPRT1, TLCD3A, CEBPG, PGC, AKR1C2, LSM5, PLAC8, AP1S2,
FHL1, CRYAB, ATP1B1, MALL, CD36, DKK1, MYBL2, PRDX4, PLBD1, CD24, KRT6A, TPM1, CA2, TYMS, FOSL1, SNN, NPR3, IL1RN, CSF2RB, IMPA2

Gene set: LJP005 BT20 24H-torin-2-1.11
